Organism: Homo sapiens
Source: Harmonizome dataset NIBR DRUG-seq U2OS MoA Box Gene Expression Profiles
Set type: drug perturbation
Association: gene-drug perturbation associations by differential expression of gene following drug perturbation
Measurement: gene expression by RNA-seq

Increased expression (44):
- MYL2 (myosin light chain 2)
- THOC6 (THO complex subunit 6)
- KISS1 (KiSS-1 metastasis suppressor)
- ATP6V0B (ATPase H+ transporting V0 subunit b)
- FAU (FAU ubiquitin like and ribosomal protein S30 fusion)
- HDAC5 (histone deacetylase 5)
- RPL18A (ribosomal protein L18a)
- DDIT4 (DNA damage inducible transcript 4)
- C19orf33 (chromosome 19 open reading frame 33)
- TGM2 (transglutaminase 2)
- FDFT1 (farnesyl-diphosphate farnesyltransferase 1)
- RPL28 (ribosomal protein L28)
- RPS15 (ribosomal protein S15)
- GSTP1 (glutathione S-transferase pi 1)
- SCARA3 (scavenger receptor class A member 3)
- RPS9 (ribosomal protein S9)
- SMIM29 (small integral membrane protein 29)
- RPS5 (ribosomal protein S5)
- C12orf57 (chromosome 12 open reading frame 57)
- HMGA1 (high mobility group AT-hook 1)
- ITGB5 (integrin subunit beta 5)
- PRR9 (proline rich 9)
- ROMO1 (reactive oxygen species modulator 1)
- ID3 (inhibitor of DNA binding 3)
- NPC2 (NPC intracellular cholesterol transporter 2)
- AP2S1 (adaptor related protein complex 2 subunit sigma 1)
- ALPL (alkaline phosphatase, biomineralization associated)
- TIMP1 (TIMP metallopeptidase inhibitor 1)
- S100A9 (S100 calcium binding protein A9)
- APOBEC3B (apolipoprotein B mRNA editing enzyme catalytic subunit 3B)
- PRAF2 (PRA1 domain family member 2)
- ERG28 (ergosterol biosynthesis 28 homolog)
- CRYAB (crystallin alpha B)
- SSR4 (signal sequence receptor subunit 4)
- PTP4A3 (protein tyrosine phosphatase 4A3)
- RPL23 (ribosomal protein L23)
- LAMTOR4 (late endosomal/lysosomal adaptor, MAPK and MTOR activator 4)
- ATP1B2 (ATPase Na+/K+ transporting subunit beta 2)
- RPL13A (ribosomal protein L13a)
- FDPS (farnesyl diphosphate synthase)
- DHCR7 (7-dehydrocholesterol reductase)
- NT5DC2 (5'-nucleotidase domain containing 2)
- TMEM160 (transmembrane protein 160)
- GUK1 (guanylate kinase 1)

Decreased expression (14):
SNAPC1, SLC25A21, POTEF, TOMM5, NCOA3, YBX3, DNAJC5, ISCA2, RAN, HSP90AB1, DNAJA1, S100A10, GDE1, PCBP1

Gene list: AE-36-GL26_10uM
Dose=10uM, 2-(2,6-dichlorophenyl)-1H-indole-6-carboxylic acid quinolin-2-ylamide (Novartis, 66965677)
Link: https://pubchem.ncbi.nlm.nih.gov/compound/66965677
